Set: Naproxen_NCI-H460
Species: Homo sapiens
Database: Harmonizome dataset Tahoe Therapeutics Tahoe 100M Perturbation Atlas
Description: Naproxen perturbation in NCI-H460 cell line (Tahoe Therapeutics)
Set type: drug perturbation
Association: gene-drug perturbation associations by differential expression of gene following drug perturbation
Measurement: gene expression by RNA-seq

Increased expression (100):
- HSP90AB1 (heat shock protein 90 alpha family class B member 1)
- RPS27A (ribosomal protein S27a)
- NAMPT (nicotinamide phosphoribosyltransferase)
- UBC (ubiquitin C)
- HSPA5 (heat shock protein family A (Hsp70) member 5)
- EEF2 (eukaryotic translation elongation factor 2)
- GAPDH (glyceraldehyde-3-phosphate dehydrogenase)
- TRIO (trio Rho guanine nucleotide exchange factor)
- EEF1A1 (eukaryotic translation elongation factor 1 alpha 1)
- TBXT (T-box transcription factor T)
- EFNA5 (ephrin A5)
- PTMA (prothymosin alpha)
- MDM2 (MDM2 proto-oncogene)
- RPL4 (ribosomal protein L4)
- NPM1 (nucleophosmin 1)
- PCBP2 (poly(rC) binding protein 2)
- GOLGA4 (golgin A4)
- RBM39 (RNA binding motif protein 39)
- PRRC2C (proline rich coiled-coil 2C)
- NAP1L1 (nucleosome assembly protein 1 like 1)
- TM4SF1 (transmembrane 4 L six family member 1)
- WDR43 (WD repeat domain 43)
- ZC3HAV1 (zinc finger CCCH-type containing, antiviral 1)
- SET (SET nuclear proto-oncogene)
- RPS12 (ribosomal protein S12)
- EIF3A (eukaryotic translation initiation factor 3 subunit A)
- TNIP1 (TNFAIP3 interacting protein 1)
- AHNAK (AHNAK nucleoprotein)
- GBE1 (1,4-alpha-glucan branching enzyme 1)
- RPS2 (ribosomal protein S2)
- PDIA4 (protein disulfide isomerase family A member 4)
- TMSB10 (thymosin beta 10)
- CRIM1 (cysteine rich transmembrane BMP regulator 1)
- CDH11 (cadherin 11)
- TPM3 (tropomyosin 3)
- DNAJC5 (DnaJ heat shock protein family (Hsp40) member C5)
- ASPH (aspartate beta-hydroxylase)
- HSPA8 (heat shock protein family A (Hsp70) member 8)
- BZW1 (basic leucine zipper and W2 domains 1)
- RPL37A (ribosomal protein L37a)
- DYNC1H1 (dynein cytoplasmic 1 heavy chain 1)
- ERRFI1 (ERBB receptor feedback inhibitor 1)
- NGLY1 (N-glycanase 1)
- ELL2 (elongation factor for RNA polymerase II 2)
- PNN (pinin, desmosome associated protein)
- SPTBN1 (spectrin beta, non-erythrocytic 1)
- ESYT2 (extended synaptotagmin 2)
- MGAT5 (alpha-1,6-mannosylglycoprotein 6-beta-N-acetylglucosaminyltransferase)
- PDIA6 (protein disulfide isomerase family A member 6)
- RTN4 (reticulon 4)
- GIGYF2 (GRB10 interacting GYF protein 2)
- PGAM4 (phosphoglycerate mutase family member 4)
- TNFAIP3 (TNF alpha induced protein 3)
- NOP58 (NOP58 ribonucleoprotein)
- FLNA (filamin A)
- SRRM2 (serine/arginine repetitive matrix 2)
- RACK1 (receptor for activated C kinase 1)
- FTH1 (ferritin heavy chain 1)
- NFE2L1 (NFE2 like bZIP transcription factor 1)
- CALR (calreticulin)
- BAZ2A (bromodomain adjacent to zinc finger domain 2A)
- FAM13A (family with sequence similarity 13 member A)
- RNF145 (ring finger protein 145)
- LIMCH1 (LIM and calponin homology domains 1)
- CANX (calnexin)
- RPS17 (ribosomal protein S17)
- ZFAND3 (zinc finger AN1-type containing 3)
- RPL5 (ribosomal protein L5)
- SRRM1 (serine and arginine repetitive matrix 1)
- ASCC3 (activating signal cointegrator 1 complex subunit 3)
- ANXA1 (annexin A1)
- CTNNA1 (catenin alpha 1)
- BHLHE40 (basic helix-loop-helix family member e40)
- ZC3H11A (zinc finger CCCH-type containing 11A)
- STARD4 (StAR related lipid transfer domain containing 4)
- BCLAF1 (BCL2 associated transcription factor 1)
- BNIP3L (BCL2 interacting protein 3 like)
- PRPF40A (pre-mRNA processing factor 40A)
- ATP13A3 (ATPase 13A3)
- ANO6 (anoctamin 6)
- NCAM1 (neural cell adhesion molecule 1)
- PLCB4 (phospholipase C beta 4)
- PUM2 (pumilio RNA binding family member 2)
- PSME4 (proteasome activator subunit 4)
- NCKAP1 (NCK associated protein 1)
- HDGF (heparin binding growth factor)
- AP2B1 (adaptor related protein complex 2 subunit beta 1)
- KTN1 (kinectin 1)
- PAPOLA (poly(A) polymerase alpha)
- ZMIZ1 (zinc finger MIZ-type containing 1)
- STC1 (stanniocalcin 1)
- FNDC3B (fibronectin type III domain containing 3B)
- SPAG9 (sperm associated antigen 9)
- EEF1G (eukaryotic translation elongation factor 1 gamma)
- ARID4B (AT-rich interaction domain 4B)
- H1-4 (H1.4 linker histone, cluster member)
- HNRNPA1 (heterogeneous nuclear ribonucleoprotein A1)
- FLNB (filamin B)
- DDIT4 (DNA damage inducible transcript 4)
- SFPQ (splicing factor proline and glutamine rich)

Decreased expression (100):
CD55 PDE4D PM20D1 RPLP1 CYP1B1 GDA MT2A RPL35A FTL PDLIM5 COL5A2 FN1 P3H2 TPT1 NT5C2 BASP1 VCL HSP90AA1 RPLP0 PITPNC1 RPS4X RPS24 SLC7A2 NCOA7 SLC7A11
IGFBP3 NPAS2 LDHA MT1X SH3KBP1 AGTPBP1 MAP7 MYOF CD109 NALF1 RPS19 PDE10A TFPI2 ATP1B3 RPS28 NTN4 INTS6 RNF19A POTEF PRKN RPS23 PJA2 AP1S3 SMAD2 HSPD1
RPS20 RPL31 VDAC1 BSG PLEKHA5 HNRNPA2B1 ACTG1 ATP5F1E DPP10 PKM PRKAA2 RPL12 NFE2L2 HNRNPH1 TBC1D8 RPL38 RAB31 CALM1 RPS14 EXT1 NR4A2 KYNU ZSWIM6 TMEM144 YWHAB
ADGRD1 SOX4 KRT19 NR4A3 ATAD1 FOXK1 EGR1 PTPN12 NABP1 TPM4 COL8A1 TNPO1 PPP1R3C NRG1 MALT1 SEMA3A IMMP2L KPNB1 RPH3AL CST3 RAD51B ARPC5 TSC22D1 PYGL GNB1
